# Sema6D Reverse Linking Pparγ GSE99046 1

Organism: Mus musculus
Source: Enrichr library RNAseq Automatic GEO Signatures Mouse
Set type: genes differentially expressed between conditions of a GEO RNA-seq study

Up-regulated or higher (250):
Abca1, Acap1, Acod1, Acvrl1, Afdn, Ak2, Alas1, Anapc5, Anxa11, Arl5c, Ass1, Atad2, Axl, Bak1, Bhlhe41, Bst2, C3, Ca2, Camk2b, Ccdc122, Ccdc88b, Ccl5, Ccl9, Ccr5, Cd14,
Cd74, Cfb, Chp1, Clec4e, Clec4n, Clec5a, Clstn1, Cmpk2, Cnbd2, Col4a5, Creb5, Csf1, Csf2rb, Csf3r, Csnk2a1-ps3, Cxcl16, Cybb, Dcbld2, Dck, Dcstamp, Ddx60, Dhx58, Dock5, Dst, Dync1h1,
Edn1, Elavl4, Eya3, F10, F13a1, Fbxw17, Fgr, Flt1, Fmnl1, Fuca1, Fyco1, Gbp2, Gbp3, Gbp9, Rgs16, Glo1-ps, Gm10036, Gm10182, Gm10693, Gm12250, Gm14292, GM14548, Gm15931, Gm20521, Gm2223,
Gm2606, Gm3375, Gm3555, Gm5150, Gm5828, Gm8797, Gpc1, Grap, Gvin5, H2-Ab1, H2-Eb1, H2-K1, H2-M2, H2-Q4, H2-Q5, H2-Q6, H2-Q7, H2-T10, H2-T24, Helz2, Herc6, Cpd, Hr, Hsph1, Icam1,
Ifi203, Ifi206, Ifi209, Ifi211, Ifi27l2a, Ifi35, Ifi44, Ifih1, Ifit1, Ifit1bl1, Ifit2, Ifit3, Ifitm3, Igtp, Il18bp, Il21r, Il2rg, Il4i1, Inppl1, Irf7, Irgm1, Isg15, Itgam, Itgax, Itpr2,
Itpr3, Lgals9, Lilra6, Lpcat2, Lrrc32, Lrrc75a, Lsp1, Ly6a, Ly6e, Ly6i, Lyz2, Macf1, Marcksl1, Mief1, Mink1, Mki67, Mllt6, Mmp14, Mndal, Mrpl48-ps, Ms4a4a, Ms4a4c, Ms4a6b, Ms4a6c, Msrb1,
Mx1, Ncf4, Nherf2, Nlrc5, Nlrp1b, Nnt, Nos2, Nudt18, Oas1a, Oas2, Oas3, Oasl1, Oasl2, Oxa1l, Pald1, Parp14, Pbxip1, Pcna-ps2, Pde1c, Pdgfb, Phf11b, Phyhip, Pira1, Pira13, Plbd1,
Plcb2, Plscr3, Plxdc2, Plxna1, Pnp, Poldip3, Prkcd, Psmb8, Rac2, Rasgrp1, Rb1, Rigi, Rnf149, Rnf213, RP23-179K7.3, RP23-317B21.2, RP24-176A1.3, Rpl3-ps1, Rtp4, Sack1g, Scd2, Sema3c, Sema4d, Spp1, Siglecf,
Skil, Slc25a37, Slc28a2, Slc28a2b, Slc2a6, Slc45a4, Slc6a12, Slc7a11, Slc7a2, Slc7a7, Slco4a1, Slfn1, Slfn4, Slfn5, Sp100, Src, Srrm2, Stac2, Stat1, Stat2, Stk38l, Syt11, Tank, Tap1, Tgtp2,
Tmem176a, Tmem176b, Tmem178, Tmem230, Tmem87a, Tmsb10, Tmt1a2, Tnfsf15, Tnfsf8, Trex1, Trim30a, Uba7, Ugt1a7c, Ugt1a8, Usp18, Vim, Vps13c, Xaf1, Xkr6, Zbp1, Zdhhc18, Zfas1, Zfp106, Znfx1, Zranb3

Down-regulated or lower (250):
Gm16867, Ndufs5, Clic4, Wwp1, Zfp992, Pnrc2, Pdxk, Cd83, Hpgds, Ap1b1, Ednrb, Angptl2, Padi4, Celsr1, Prdx6, Gadd45b, Lhfpl2, Bcap31, Zfp36, Psat1, Cmpk1, Cd93, Trem2, Anxa11, Ptp4a3,
RP23-145I16.3, Mpo, Dnajc15, Acbd5, Atp6v0d2, Slc12a7, Smcr8, Pck2, H2bc4, Rnaset2b, Gvin1, Fcrl2, Aars1, Nars1, Synj2, Slc7a1, Tmem140, Cyb5r1, Necap2, Dab2, Qki, Slc30a1, Slc37a2, Ctsb, Eps8,
Atf5, Sars1, Nptn, Nab2, S100a8, Tfrc, Mcf2l, Ralgds, Cd5l, Cat, Rab6b, Mindy1, Cd28, Lcn2, Mfsd11, Cd151, Ramp1, Hpse, Pdpn, Bex1, Rnps1, Hmgn2, Antxr2, S100a9, Sort1,
Fmo1, Slc9a9, Rxra, Hmgn2-ps1, Retnla, Asns, Znf41-ps, Map3k6, Rassf2, Sack1f, H1f0, Phgdh, Rpl3, Dok2, Slco2b1, Flii, Marchf1, Eif2s2, Emp1, Fgfr1, Zfp984, Nxn, Slc30a4, Gsr, Eaf1,
Rasa1, Fgfr1op2, Paqr7, Eid1, Evi2b, Cipc, Mgl2, Mtfr1l, Vav2, Zfp991, Ptger2, Tmem65, Tubb2a, Zfyve28, Abhd12, Psap, Pparg, Ccr3, Pitpnc1, Serpinb6a, Fabp5, Lipa, Nlrp1a, Tecpr1, Snx3,
Tmem37, Ankrd33b, Zfp268, Fcgr4, Por, Akr1b8, Pcna, Cd300a, Vegfa, Sord, Dstn, Ipo13, Il16, Lmna, Psmb5, Zfp488, Tyrobp, Agpat3, Pink1, Ctsd, Zdhhc20, Hnmt, Calm2, Padi2, Slc46a3,
Mcrip1, Mfhas1, Gdf3, Iars1, Apoe, Nhsl3, Enc1, Cab39, Cd53, Pnpla2, Plin2, Vps39, Ninj1, Tspan4, Pgap1, Entpd1, Ikbkg, Cndp2, Sqstm1, Top3a, Id2, Maf, Usp6nl, Uba52rt, Fblim1,
Stt3b, Zfp46, Adgre5, Arhgap18, Tpt1-ps3, Ngp, H1f2, Selenop, Ear2, Cerk, Aldh18a1, Ppp1r3e, Gpx4, Man1c1, Add3, Laptm5, Cytip, Slc38a6, Stom, Atf4, Gdf15, Ghitm, Cyb5r3, Fam78b, Cst3,
Pafah2, Snx9, Cds2, Mthfd2, Hadhb, Gng5, Atp13a3, Noct, Spg11, Sesn2, Ltf, Mapk6, Epb41, Eprs1, Tuba1c, Irag2, Plod1, Lgmn, Lgals1, Eif3j1, Secisbp2l, Arhgap19, Tnfrsf1b, Wnk1, Gars1,
Hspa9, Vsir, Cd68, Snx5, St8sia4, Cd36, Cars1, Pmp22, Ctsl, Slc15a2, Rtn4rl1, Fabp4, Ivd, Slc23a2, C5ar1, Smap2, Clec4a3, Smpd3, Arl11, Gm10288, Adgre1, Nes, Trf, Clec10a, Rims3

Study: GSE99046
